Organism: Rattus norvegicus
Source: Enrichr library TG GATES 2020
Set type: genes differentially expressed in rat or human cells and tissues after a compound
Resource: https://toxico.nibiohn.go.jp/english/

Genes (323):
Crat, Lrrfip1, Net1, Vnn1, Ablim1, Zfp266, Pgrmc2, Timm10b, Por, Ccdc127, Gucy1b2, Cmtm8, Abcb1a, Mcm5, Mcm7, Optn, Cdt1, Nat8, Rab40b, Ppm1k, Dhrs7, Hmgcr, Inhba, Nabp1, Acot4,
Decr2, Klf10, Stard4, Stambpl1, S1pr1, Zfp385b, Slc4a4, Pole, Them4, Usp10, Mocs2, Abhd1, Zfp212, Atp6v0a2, Arl16, Txnip, Cyp2f4, Cldn3, Hsdl2, Ugp2, Dhdds, Gcnt2, Rbl1, Chkb, Acbd6,
Pdk4, Slc25a42, Fdx2, Rxrg, Plk2, Fzr1, Mgll, Qpct, Hadhb, Slc16a6, Tgm2, Mal2, Shisa3, Ankh, Gpcpd1, Rarres1, Yeats4, Fam117b, Pmepa1, Sqle, Nr3c1, Tfrc, Ugdh, Crot, Hspa1a,
Klf11, Pde4dip, Slc22a5, LOC102546784, Dact2, Erg28, Pold3, Ivns1abp, Lims2, Zfp36l2, Hacl1, Rrp12, Eci2, Mcrip2, Ccdc77, Nr2c1, Synpo, Cd320, Sorbs1, Fbxo21, Pank1, Fdps, H6pd, Cyp4a3, Wee1,
Gins1, Hyou1, Tbc1d31, Wnk1, Gys2, Ppcs, Nim1k, Pno1, Myo5b, Rnd3, Ubash3a, Slc10a2, Crls1, Pex3, Acad11, Akr7a3, Ndufaf4, Tcea3, Angptl4, Slc16a1, Apmap, Gclm, Ech1, Rtn4rl1, Zfp367,
Cyp51, Hsph1, Tfam, Mcm4, Cd14, Map2k6, Rab30, Tysnd1, Abtb3, Ctps1, Pex19, Igfbp1, Pctp, Srsf10, Trib3, Adamts7, Lgalsl, Plin5, Cpt2, Rmdn2, Smad7, Heatr4, Nceh1, Nbn, Ppp2r2d,
G0s2, Tor3a, Cmbl, Tmem86a, LOC102554026, Pald1, C2h4orf46, Creb3l3, Nt5e, Fgf1, Tmcc3, Atp2b1, Gadd45a, Tmem120a, Tlcd4, Hccs, Pak1ip1, Mcm10, Mvk, Bbs2, Lin7a, Idi1, Slc22a23, Gtf3c3, Osgin2,
Mospd2, LOC102549726, Slc46a3, Pdp2, Acot2, Phlda3, Pdxp, Hao2, Timm9, E2f1, Acaa2, Timm8a1, Glt1d1, Tcf7l1, Apoa5, Fn3k, Stip1, Slc25a20, Dscc1, Cacna2d3, Acot1, Aig1, Coq8a, Apol9a, Chn2,
Hjv, Bfar, Mcm3, Hdc, Adck5, Rnf39, Acat2, Zfp189, Ly75, Xpo1, Tgoln2, Nfil3, Rab9a, Aco2, Rhof, Cdkl5, Acot3, Smarca2, Cbx1, Slc1a2, Ppp1r14a, Ccnd1, Ero1b, Acot12, Rnf141,
Tec, Prkaa1, Rab38, Sh3bgrl2, Klhdc7a, Abhd6, Aco1, Lrp5, Lpcat3, Smco4, Eci1, Colq, MCHM2, Rpa2, Pld1, Foxn3, Slbp, Cpt1b, Emc6, Fbxo46, Pmm1, Eif2b3, Acsl1, Me1, Map7d1,
Srsf1, Cldn10, Elovl6, Adipor2, Chek1, Cdca7, Caprin1, Paqr7, Cenpk, Rbpms, Pmvk, Oaf, Sgms1, Slc44a4, Limk2, Stk24, Dhcr7, Etv3, Odc1, Tbcel, Prkab1, Spsb4, Plcxd2, Abhd15, Mab21l3,
Fitm2, Fdft1, Plin2, Ppp1r3b, Them7, Pgpep1, Acss2, Ccne2, Acot8, Pnpla8, Ptpa, Acot7, Cited2, Rrs1, GM14744, Tbl1xr1, Spink1, Snx21, Alas1, Ablim3, Cyp2j4, Slc25a23, Msmo1, ZNF436, Hectd1,
Nr1i2, Gck, Dst, Veph1, Tpst1, Tatdn3, Mlycd, Rasgef1b, Ehhadh, Als2cl, Mcm6, Pcsk9, Acsl3, Pex11a, Tp53i13, Gde1, Apol7a, Enc1, Akap1, Vwa8, Cyp4a1, Aldh1a1, Bmf

Set: 9hr clofibrate
